Organism: Homo sapiens
Source: Enrichr library LINCS L1000 Chem Pert
Set type: genes differentially expressed after treatment with a drug or compound
Resource: https://clue.io/

Up-regulated or higher (11):
- ALDH6A1 (aldehyde dehydrogenase 6 family member A1)
- ARID1A (AT-rich interaction domain 1A)
- ARPP19 (cAMP regulated phosphoprotein 19)
- ARTN (artemin)
- BMP8B (bone morphogenetic protein 8b)
- CEP104 (centrosomal protein 104)
- EHD1 (EH domain containing 1)
- EIF1AX (eukaryotic translation initiation factor 1A X-linked)
- ERAP1 (endoplasmic reticulum aminopeptidase 1)
- ERG (ETS transcription factor ERG)
- ERG28 (ergosterol biosynthesis 28 homolog)

Down-regulated or lower (19):
- TEAD3 (TEA domain transcription factor 3)
- KCNMA1 (potassium calcium-activated channel subfamily M alpha 1)
- HBS1L (HBS1 like translational GTPase)
- TRAM2 (translocation associated membrane protein 2)
- HMOX1 (heme oxygenase 1)
- NUP88 (nucleoporin 88)
- IFT122 (intraflagellar transport 122)
- LETM1 (leucine zipper and EF-hand containing transmembrane protein 1)
- EZH2 (enhancer of zeste 2 polycomb repressive complex 2 subunit)
- DCAF6 (DDB1 and CUL4 associated factor 6)
- COPS8 (COP9 signalosome subunit 8)
- MPZL1 (myelin protein zero like 1)
- PSG3 (pregnancy specific beta-1-glycoprotein 3)
- NTRK2 (neurotrophic receptor tyrosine kinase 2)
- COPS7B (COP9 signalosome subunit 7B)
- TBC1D1 (TBC1 domain family member 1)
- TGFBR2 (transforming growth factor beta receptor 2)
- CASQ2 (calsequestrin 2)
- IL17RC (interleukin 17 receptor C)

Set: CPC004 VCAP 24H-pindolol-10.0
